Set: TL-HRAS-61
Species: Homo sapiens
Database: Enrichr library LINCS L1000 Chem Pert Consensus Sigs
Set type: genes differentially expressed after treatment with a drug or compound
Resource: https://maayanlab.cloud/sigcom-lincs/#/Download

Up-regulated or higher (247):
MLLT11, SLC2A1, ID3, DDIT4, UCHL1, PLAUR, UAP1L1, FOSB, BNIP3, NARF, ESR1, ZFP36, PHIP, CXCL1, FMOD, TXN, JOSD1, ABCC1, PHLDA1, INSR, RASA4, GPI, CXCL12, YES1, POLR1D,
BAG3, AK4, PPIF, HBB, PI3, LIMS1, CTSB, CXCL5, MT1F, KEAP1, MAST4, IL6, RRAGD, SERPINB2, HSPA6, KLF2, TICAM1, FTL, GAB2, DNAJB2, BCL2A1, KLHL21, ARC, PDZRN3, CXCL2,
IER3, DLK1, WSB1, GNAS, LEFTY1, KANK1, SATB2, POLR3G, ZNF395, CDKN1A, GBP2, ZNF331, ENPP1, RGS4, HAS2, SQSTM1, ALDOA, RHOB, ZFP36L1, IL11, COL9A3, PCOLCE2, RGS2, SNTB2, ZC3H12A,
ENO1, NDRG1, MT1H, P4HA1, SERINC5, BTG1, ANGPTL4, GCLM, DUSP5, AXIN1, PLOD2, ZYX, CTSK, ISG20, VEGFA, KDM3A, CXCL8, MAFG, ANKRD12, JUNB, BTG2, LHFPL2, KLF6, ENAH, MFAP5,
ATP8B1, SOD2, MCL1, MT1X, ADM, RGS1, RAP2A, PFKP, DUSP8, HSPA8, TNFAIP3, HSP90AA1, ATF3, SIK1, MT1G, CDKN1C, HSPH1, MAGEA12, WASHC4, FGFR1, ENO2, BHLHE40, NFATC4, TENT5A, MLXIP,
MAGEA3, SOX17, FCGBP, NR4A2, FAM162A, EIF5A, GREB1, KLF10, COL16A1, STC1, CA12, GBE1, CSNK1E, GPNMB, NPC1, CXCL3, SLC75A1, ANKRD10, SGK1, MAGEA6, MXI1, SLC39A8, MT1HL1, BMP2, TKT,
ARHGEF7, ZNF160, KRT14, ZBTB10, JMJD6, MSX1, NAMPT, NR4A1, EGLN1, DUSP2, HSPA2, VGLL4, HELZ, CCNL1, CKS2, PFKFB3, CD83, RHOC, KLF4, LAMP1, ST3GAL1, NAV2, RUFY3, DNAJA1, ZNF721,
ZMIZ1, DDX21, MAFF, ADGRA3, TM4SF1, DUSP1, EGR1, PPBP, IER5, PTX3, C5AR1, HOMER1, FTH1, ZC3HAV1, TXNRD1, PTGS2, ZMYM2, DNAJB1, MYO1E, SYNJ2, PLIN2, JUND, TRAF5, HSPD1, HILPDA,
MMP9, MINK1, IER2, HSPA1A, NTRK2, NRN1, WT1, INSIG1, MT1E, CUX1, HK2, HSP90AB1, RAP2B, AKAP12, GOLGA8A, MMP3, KYNU, PCDH9, GLA, DDX3X, SERTAD2, TNIP1, MAP4K4, RNASET2, UGDH,
ATP1B3, NFKBIA, BNIP3L, RNMT, NUP58, ZMYND8, EGR3, PGK1, JUN, NRCAM, SPHK1, FOS, ACKR3, RGS16, SCGB2A1, SLC2A3, HMOX1, HK1, PPP1R15A, SCG5, CD55, NCAM1

Down-regulated or lower (241):
AASDHPPT, ABHD10, ABRAXAS2, ACTL6A, ADD3, ADH1B, ADO, AGR2, AGT, AHR, ALDH1A1, ALDH1A3, ALDH3A2, ALDH9A1, ALOX5, ANKMY2, ANKRD46, ANKRD49, ANOS1, ANXA3, ANXA4, APOBEC3G, ARHGAP29, ASNS, ASNSD1,
BET1, BMI1, C7, CASP1, CAV2, CBR4, CCDC92, CCNA2, CDC42EP3, CDH6, CEACAM6, CEBPZ, CES2, CETN2, CFB, CGRRF1, CHAC1, CLCA2, COA3, COG2, COMMD8, COPS4, CPD, CRELD2, CRYBG1,
CSTA, CTSH, CYB5A, CYP3A5, CYP4B1, DACH1, DAPK1, DCAF10, DCK, DHCR24, DKK3, DLD, EAPP, ECD, ECHDC3, EFEMP1, EFR3A, EIF2S2, ENPP4, FABP4, FASTKD3, FBLN1, FBXL5, FBXO3, FGG,
FHL1, FLRT3, FOXF1, FZD6, GABRP, GFPT1, GGPS1, GPATCH8, GPR37, GSPT2, GSTA4, GTF2A2, GUCY1A1, HAX1, HMGCR, HMGCS1, HOPX, HOXA10, HPGD, HSD11B1, IFIT1, IL7R, IMPACT, IRF8, KLHL9,
KRT10, KRT18, KRT7, KRT8, LACTB2, LAMP3, LIPA, LRRC17, LTF, LUM, LYZ, MANF, MANSC1, MAOA, MED20, METTL18, MGAT2, MGP, MIS12, MKKS, MOXD1, MRPL33, MRPS10, MS4A6A, MSMO1,
MSRB2, MTCL1, MTRR, MX1, MYCL, MYRF, NAT1, NFE2L3, NIPSNAP1, NIPSNAP2, NIT1, NNMT, NPY, NSDHL, NSL1, NXN, OLFM4, OPN3, ORC5, PAK1IP1, PALLD, PAPSS1, PCK2, PCNA, PDIA4,
PEX11B, PKP2, PLAAT4, PLEKHF2, POLB, POP4, POT1, PPIE, PPL, PPP1R1A, PPP1R3C, PREPL, PRKAR2B, PROM1, PRPS1, PRSS3, PSAT1, PSMB8, PSMD3, PSPH, PTPN13, PTPRM, PYROXD1, RAD1, RARRES1,
RCAN2, RHOT1, RNF128, RWDD2A, RWDD2B, S100A8, SAR1B, SC5D, SCGB1A1, SDC4, SDF2L1, SDHD, SEL1L, SEMA3A, SERPINE2, SESN1, SFTPA2, SFTPB, SKP2, SLC1A1, SLC3A1, SLFN12, SLPI, SMYD3, SNAPC5,
SPTSSA, SRP54, ST6GAL1, SUMO1, TARP, TBC1D31, TEFM, TGM2, THBS2, TIMM9, TIMP3, TIPRL, TMC5, TMEM260, TMEM267, TNFRSF11B, TOM1L1, TPD52L1, TPSAB1, TPSB2, TRAM1, TRAPPC13, TRAPPC3, TRAPPC4, TRIB3,
TRIM14, TRIM22, TSC22D3, TSPAN1, TSPAN6, TXNDC9, UBA3, UQCR10, WDR41, WNT5A, ZBTB18, ZFR, ZNF274, ZNF329, ZNF45, ZNF468
